# LJP007 HA1E 24H-INK-128-10

Organism: Homo sapiens
Source: Enrichr library LINCS L1000 Chem Pert
Set type: genes differentially expressed after treatment with a drug or compound
Resource: https://clue.io/

Up-regulated or higher (56):
ABCA1, ABHD4, ALDH3A2, ALDH5A1, AMDHD2, ASPN, BPTF, CAMLG, CDK19, CDKN1A, CEBPD, CEP68, CNNM3, COG4, CTSK, DCLK1, DDB2, EIF4B, GPNMB, HAUS4, HDAC6, HERC5, HLA-DPA1, HOXA5, HPGD,
INSR, IRS2, ITGB4, ITPR3, KRT19, LETMD1, LIG1, MGAT4B, MINDY1, MMP11, MTA1, N4BP2L1, NR1D2, PAN2, PIGP, PLPP2, PLSCR4, POSTN, RADX, RPS6KA5, SDCBP, SELENOP, SFRP4, SPATA20, SQSTM1,
STAG2, TPP1, VAT1, WDR13, WDR45, WDTC1

Down-regulated or lower (110):
TMEM45A, FADS1, RDH11, KRT14, HOPX, PEA15, KRT23, GALNT2, ARHGDIB, FKBP11, TCTN1, DEGS1, DLK1, CYP51A1, ME1, BNIP3, FADS2, CA12, TNFAIP3, HSPB8, SCRG1, CHORDC1, CXCL9, MSMO1, DDHD2,
KLK6, ABAT, TWF1, PCOLCE2, NUP58, FILIP1L, SQLE, CSRP1, LTF, P4HB, TUBA4A, CKAP4, ANXA6, PYCR1, ACTC1, TPM4, C3, PLOD2, CCDC92, DNAJB1, S100A9, XBP1, TMEM47, LMO4, SCGB2A1,
TAGLN2, ITGA5, SLC16A3, TPM1, MICAL2, PLTP, PGAM1, MYL9, ADAM9, UAP1, BCAT1, LRRC59, PTGDS, INSIG1, RRP12, GRB10, P4HA2, PPIC, CX3CR1, PDLIM3, APOD, IGFBP3, ATP1B1, CNN1, ACTG2,
SLPI, IL32, SERPINE1, SERPINB2, G0S2, HMGCR, ENO1, DNAJA3, LIPG, S100A8, KDELR2, HMGCS1, LDLR, EPHA3, P4HA1, C7, C1orf116, COL5A1, PGK1, NAV3, TOX3, JMJD6, SCGB2A2, CCL2, ACLY,
TYMS, RHOB, NEDD9, TFAP2B, SCGB1D2, ALG13, FKBP14, TNC, NEFH, AK4
